Silenced gene: YY1AP1
Species: Homo sapiens
Database: CM4AI KOLF21J CRISPRi Gene Perturbation Atlas, Harmonizome

Up-regulated genes (252):
ABCC9, ACADL, ACER1, ACVRL1, ADAM12, ADRB3, AKR7A3, AKR7L, ALDOB, ALG10B, AMZ1, ANAPC7, ANPEP, APBA3, APLNR, APOL3, AQP1, AQP7, AQP8, ARHGEF15, ARMC1, ASCL5, ASPDH, ATOH1, B4GALNT1,
BFSP2, BLOC1S3, BMP5, BNC1, BNIP3, C10orf105, C11orf16, C11orf42, C11orf87, C6orf163, C9orf43, CABCOCO1, CALR3, CAPN14, CCDC120, CCDC17, CCDC27, CCL25, CCL5, CD6, CDIPT, CEL, CELA3B, CFAP141, CFAP184,
CFAP47, CFAP74, CFAP92, CHIT1, CLDN14, CLIP4, COL11A2, COX8C, CPA2, CXCL13, CXCR4, CYP26A1, CYP2A7, DEDD2, DEFB131B, DMRT3, EBF2, EBF3, EPHA5, EPHB3, ERAS, ERRFI1, FAM110D, FAM117B, FAM163A,
FANCG, FBXO40, FGFBP1, FIBIN, FNDC11, FNDC8, FPR2, GADL1, GEMIN2, GGT6, GLIPR1, GNAT3, GPR35, GPR78, GPR84, GPR85, GRAP2, GSC2, GSDMC, H2BW1, HCAR1, HCK, HPD, HSD3B7, HSPB6,
HSPB7, HSPB9, ICAM4, IDI2, IFIT1B, IL12A, IL36R, INSYN1, IRAG2, IRF8, ITGA11, KCNH3, KCNK2, KL, KLF1, KLK15, KRTAP8-1, LEP, LIPJ, LOC122539214, LOC124902436, LOX, LPL, LRG1, LRRC31,
LRRC61, LRRD1, LURAP1L, MCCD1, MGAM, MKRN2OS, MROH6, MRPL3, MSI2, NCBP1, NCCRP1, NDRG2, NDUFAB1, NEU3, NFE2, NHLRC1, NIM1K, NME8, NOS2, NPSR1, NXPE1, NXPH3, OAS3, OPRK1, OR2J3,
OR4M2, OR56A3, OSTN, OXTR, P2RY13, PATE1, PCDH1, PCDH20, PCDHGB1, PCDHGB2, PCDHGB4, PCYT2, PDF, PELO, PGA5, PGAM2, PIEZO2, PIK3C2G, PLA2G10, PLCB1, PLCZ1, PLEC, PLEKHF1, PLPP4, PML,
PNMA5, PNMT, POU3F2, PPIC, PPM1M, PRDM12, PRDM13, PRH2, PRR14L, PRRT1, PTGER2, PTGER3, PTH2, PTPN7, PTPRC, PWWP3B, RALYL, RAPH1, RCSD1, RLN1, RNASE11, RNASEH1, RNF25, ROMO1, RPS26,
RSAD2, RTL9, SCIN, SCUBE2, SDSL, SHD, SHE, SIGLEC5, SLC17A8, SLC1A5, SLC22A16, SLC23A3, SLC35D3, SLC6A1, SLC6A3, SLC6A7, SMIM31, SP100, SPATA9, SPI1, SPINK6, ST6GALNAC1, SYTL4, TAF7L, TBX22,
TDRD12, TFF3, TMEM100, TMEM132D, TMEM178B, TMPRSS11A, TMPRSS11E, TREML1, TRIM37, TRIM72, TRPA1, TRPM5, TSNAXIP1, TSSK6, TTC22, TTLL8, UBXN10, UPK1B, UPK3B, WDFY1, WEE2, WFDC1, WSCD1, ZBED4, ZNF441,
ZNF492, ZNF843
